# GSE69244_2_v_0_j147_mouse

Organism: Mus musculus (genes given as human orthologs)
Source: Harmonizome dataset RummaGEO Drug Perturbation Signatures
Set type: drug perturbation
Association: gene-drug perturbation associations by differential expression of gene following drug perturbation
Measurement: gene expression by RNA-seq

old samp8 strain samp8/tahsd brain age ten months control hippocampus vs old samp8 treated j147 strain samp8/tahsd brain age ten months hippocampus (RummaGEO, )

Increased expression (4):
- ASIC1 (acid sensing ion channel subunit 1)
- FGA (fibrinogen alpha chain)
- OGDHL (oxoglutarate dehydrogenase L)
- TEKT3 (tektin 3)

Decreased expression (6):
- LARS2 (leucyl-tRNA synthetase 2, mitochondrial)
- CEACAM19 (CEA cell adhesion molecule 19)
- DAPL1 (death associated protein like 1)
- BIVM (basic, immunoglobulin-like variable motif containing)
- ANKMY2 (ankyrin repeat and MYND domain containing 2)
- DRD4 (dopamine receptor D4)

Study: GSE69244
Link: https://rummageo.com/term-search?q=GSE69244
